Organism: Homo sapiens
Source: Enrichr library LINCS L1000 Chem Pert
Set type: genes differentially expressed after treatment with a drug or compound
Resource: https://clue.io/

Up-regulated or higher (6):
- BABAM2 (BRISC and BRCA1 A complex member 2)
- CENPN (centromere protein N)
- LSM5 (LSM5 homolog, U6 small nuclear RNA and mRNA degradation associated)
- PTK2B (protein tyrosine kinase 2 beta)
- TCF3 (transcription factor 3)
- TJP1 (tight junction protein 1)

Down-regulated or lower (10):
- AKR1B1 (aldo-keto reductase family 1 member B)
- ATXN10 (ataxin 10)
- BCLAF1 (BCL2 associated transcription factor 1)
- CA4 (carbonic anhydrase 4)
- DDX28 (DEAD-box helicase 28)
- GPD2 (glycerol-3-phosphate dehydrogenase 2)
- HDAC6 (histone deacetylase 6)
- JPT2 (Jupiter microtubule associated homolog 2)
- KIFBP (kinesin family binding protein)
- TMEM106C (transmembrane protein 106C)

Set: CPC013 SKB 24H-hy-11008-10.0
